Screen: Cell-essential genes in HEC-1-A
Species: Homo sapiens
Database: BioGRID ORCS
Description: To identify gene hits at an FDR < 0.05, ORCS estimated FDRs for the CERES Avana dataset using customized gold-standard positive and negative sets of genes. The custom positive set included genes essential in at least 90% of cell lines in both the CERES Avana dataset (PMID:29083409) and the 10 lines included in Bertomeu et al. (PMID:29038160). The custom negative set included genes essential in zero cell lines from one of the two datasets and in <=10% of the other dataset.
Cells: HEC-1-A (Uterine Adenocarcinoma Cell Line)
Setup: Timecourse, 21 Days
Phenotype: cell proliferation
Library: Avana (CRISPRn, knockout, Cas9)
Format: Pool, negative selection
Genes scored: 17670
Analysis: CERES
Hit criterion: Score.2 (FDR) < 0.05
Study: Meyers RM (2017), PMID 29083409

Hits (1591):
TBC1D3C, POLR2L, RAN, TXNL4A, RPL23, PSMB3, RPS29, KIF11, RNGTT, COPB1, RPL37, CDC45, RPP21, UTP4, POLE2, AARS1, RNPC3, TARS1, WEE1, DBR1, SS18L2, DDX49, PPWD1, GINS2, EEF2,
PSMA1, SF3B5, BUD31, SARS1, POLR3A, SF1, ATP6V1B2, ANAPC11, ANKLE2, RPL12, SNRPF, SNRPG, NUP93, TBC1D3H, YRDC, TSR1, SNRPE, SF3A1, SRSF2, NIP7, RPS8, CDC123, THAP1, RPS11, PUF60,
SNRPD1, PSMD7, RACK1, CDC16, PCNA, TRMT112, RPA1, CHAF1B, PSMB6, KRI1, DHX37, DUT, PSMA6, PDCD11, VPS25, RPL32, NUDT21, SNRNP35, RPAIN, HNRNPC, COPS4, CPSF4, RSL24D1, BUB3, RPS20,
LUC7L3, SOD1, EIF3CL, LSM2, PSMB4, PSMD4, WDR18, SBDS, GPN2, NOC3L, NARS1, RFC2, YARS1, BRF2, UTP15, RPL8, DDX54, DDX41, POLR2J, CCT3, KPNB1, FARSB, SNRPA1, RPS24, PRELID1,
HAUS1, VCP, PSMA7, SNRPC, NFS1, HEATR1, ETF1, AIRIM, NOB1, DDX55, RRM1, POLR1C, GPN1, METTL16, UBTF, COG3, PPIL4, RPL18, POLR3K, WDR43, HNRNPK, TIMELESS, CCT4, H3C15, MED30,
RPS9, ELOB, CLTC, DHX8, PHF5A, MYC, NCAPG, TUBGCP2, MMS22L, RBM8A, TRIAP1, NAA50, ESPL1, MAD2L2, NHLRC2, SNRNP200, COPS6, MASTL, PMPCB, GTF2A2, MED11, PLK1, PSMG4, PSMA2, SAP30BP,
WDR5, TAMM41, GINS1, AURKB, RBM22, ZPR1, DDB1, CENPN, MTOR, POLR2B, RPL27, PRPF19, ZBTB11, RPL24, DYNC1H1, ALG11, CLP1, WDR82, PSMA3, MRPL33, PSMB2, NUF2, OSGEP, INTS3, WDR75,
RUVBL1, RPS12, SPC24, MTBP, TMED7, ERH, POLR1A, PWP2, BIRC5, ATP6V0C, RPL37A, NELFA, SRP54, RPL11, UBE2N, POLR2C, RCC1, XRCC6, SUPV3L1, SRBD1, RPL13, POP5, PCBP2, DPAGT1, DYNLRB1,
MARS2, PSMA5, NACA, DTL, PSMB5, POLD1, EIF5, RPL10A, SNRPD2, LYRM4, SNRPB, TRAPPC3, RPL35, COPB2, POLR3H, EIF1AD, NSMCE3, NUBP1, CCND1, CENPA, HAUS5, RAE1, PGS1, CDK1, GUK1,
UBL5, POLR2I, DNAJC17, SMU1, AFG2B, PSMD6, LTO1, PLA2G10, MCM7, GNB1L, NELFB, PELO, FMC1-LUC7L2, PRPF3, RPS15A, INTS11, NOP2, NOP10, YJU2B, PSMD14, NCBP2, SUPT5H, RPL31, SNAPC1, PRPF8,
PHB1, TINF2, EIF2S1, SNW1, RPS16, GEMIN6, COPA, CHMP6, RPS6, SCAP, ANAPC2, CTCF, ZNHIT2, SNRNP25, SYS1, WDR74, RPS25, XRN2, GTPBP4, DONSON, ZMAT2, PCF11, RRM2, RPL4, POLD3,
PPA1, ALG2, FAU, PMF1, RCC1L, YARS2, CIAO3, RPL9, RPL3, POLR2E, TIMM10, SMG1, TMEM258, EIF3M, RPS19, ROMO1, URB1, ANAPC15, GNL2, RPS27A, ECD, RPS13, ATP6V1F, RABGGTB, NOL10,
RPS14, RBM25, RPL5, ATP2A2, BCLAF1, ATP1A1, SMC2, CDIPT, YKT6, EIF3A, PAXBP1, RBM39, NUP205, SNRNP70, LSM7, ORC6, BUD23, TCP1, PRELID3B, MRPS23, CDC23, VARS1, PPP2R1A, LRR1, MRPL21,
EIF3B, SUPT6H, RPS3, UBR4, RGPD6, VPS33A, POLR2A, SPOUT1, MARS1, SBNO1, RPL36, NAE1, RPF1, SF3B4, DDX23, POLR2D, PELP1, ACTL6A, CENPW, POLR1B, EXOSC8, SUPT16H, U2AF1, RPL26, ELP1,
PAM16, FBL, PDCD2, ELL, PCBP1, RPL38, RPL27A, PAFAH1B1, COPE, GTF3A, SEC61A1, RPS3A, SEM1, NUP133, RACGAP1, COX7C, MRPL43, SFSWAP, RPS17, CIAO1, HAUS6, CDC20, YJU2, NVL, POLE,
DHX33, PSMC5, CNOT3, GMPS, NOL6, COPG1, DTYMK, RPLP0, PDRG1, POLR1E, ACIN1, RPAP1, MRTO4, PMPCA, DHDDS, RFC3, ACTR2, SNAPC3, MCM5, NCAPD3, EIF2B3, CDC27, SNAPC5, LSM3, SEH1L,
SEPHS2, CSNK2B, AFG3L2, PRPF38B, CENPK, POLR3F, RPSA, DDX56, RABGGTA, THOC3, CINP, CSTF1, SEC13, DDX51, TXN, RAD9A, TRAPPC1, UTP20, TTI2, POLR1F, BUB1B, CMTR1, WDR77, MOCS3, ISCU,
CRCP, XPO1, NEDD8, ATP6V1A, SNAPC2, TRNT1, SRSF7, IPO11, SDE2, SFPQ, NRDE2, PRC1, PFDN2, EARS2, GGPS1, AURKA, SAE1, CEP192, NSF, AKIRIN2, RPN1, NEDD1, TNPO3, MAT2A, PFDN6,
SF3B3, NOP56, XAB2, EIF2B2, RRP12, NOC4L, IMP3, EXOSC6, RRN3, SMN2, TAF1C, CLNS1A, SDHD, NBAS, RBAK-RBAKDN, PSMA4, NUS1, EXOSC5, DARS1, MED8, ESF1, TUBG1, EMC3, FNTB, SRSF11,
DPH3, MRPS11, TAF6, RPS27, WBP11, PSMD13, FCF1, EIF3E, RUVBL2, NAA15, SYF2, COX17, MRPL57, LONP1, RPS18, RPE, TANGO6, PRPF31, PABPC1, SMG6, ECT2, LETM1, ARGFX, VARS2, H2BC11,
MRPL10, TARDBP, DDX47, NDC80, COPS5, CCNH, CDC42, WDR55, PHB2, INTS9, CHERP, DAD1, CRNKL1, KRR1, KARS1, CENATAC, TPX2, USP36, RNMT, PRMT1, RAD21, SNAP23, CDK7, NOL9, CPSF2,
ARL2, WDR3, MDN1, EXOSC4, ATP5F1B, CIAPIN1, CCT2, TBCB, HSPD1, ZNHIT3, ELP6, MED26, SUGP1, NLE1, PSMD1, IMP4, ELP3, GEMIN5, TRRAP, VPS13D, RAD17, RPS21, ZNF830, SSRP1, CDCA8,
MRPL55, HNRNPM, CDC7, MVK, YBX1, GSTT2B, MIS18BP1, EIF3I, INTS4, VPS41, NIFK, QARS1, RPL34, ELP5, PPP1R10, FEN1, TTI1, MIS18A, PLRG1, SF3A2, SRSF10, SRP72, CHMP5, RTTN, KTI12,
POLR1H, SSU72, MAU2, BYSL, ATP6V1G1, SLC7A6OS, UPF1, NUP43, TUBB, GTF2H4, PKM, TUT1, NOP16, HNRNPH1, TAF8, GINS4, OR4F4, RPA3, ILF2, PPP1R8, U2AF2, PPAN, DHX15, RBBP5, SEC63,
TAF10, RBBP4, RBM48, CKAP5, STRIP1, TOP2A, SMC4, HSPA9, IPO13, VPS18, RAD51D, PSMD11, NOP9, SUMO2, SLC39A7, NMD3, NCKAP1, EIF3F, RPP40, TOMM20, RPL7, SNUPN, SF3B1, CCDC86, FOXD4,
EIF4A1, EEF1G, TRAPPC4, LSM8, ALYREF, HYPK, BRCA1, NDUFA11, PSMC2, CUL2, THOC5, DYNC1I2, POLD2, NDOR1, KIN, RRP15, BOP1, PIK3C3, CCNA2, RARS2, SRP14, PTPN23, MED17, PPP6C, CAPZB,
STAT5A, NFYC, ATP5F1D, RPS5, LSM4, HINFP, ABCE1, MNAT1, PREB, SGO1, TICAM2, HSPE1, TOP3A, NOP58, COPS3, GRWD1, RPS2, ILF3, MRPS14, GTF2E2, HNF1B, MCM2, PI4KA, BMS1, UBC,
PRPF4, MAK16, EIF4E, POLR2K, NDUFS5, CDC6, TTF2, SENP6, VIRMA, PTPMT1, SRSF3, COPZ1, TPT1, NHP2, CWC22, NUP85, CHEK1, TLN1, GTF2B, ABCF1, POLRMT, DCTN6, POP1, MRPL4, TUBGCP3,
DDX11, SRFBP1, HARS2, MRPS21, MTREX, CEBPZ, DDX18, MRPS34, CDK9, NAPG, INTS5, GPS1, MED4, TRAPPC11, DDX27, NDUFB6, CDC73, EXOSC3, SF3A3, DNM2, BANP, COPS8, VMA22, NOL8, UBA2,
INTS6, KAT8, DNAAF10, USP10, MRPL15, HSPA5, KANSL3, DDX10, NCBP1, RPLP2, TICRR, MRPL34, PAK1IP1, KIF23, CDT1, POLR2F, RIOK1, GFER, MRPL53, ANAPC5, USPL1, PPP1R2, SART1, ATP5ME, GRPEL1,
LSG1, WNK1, BCL2L1, CHAF1A, TSEN54, FLII, PTPA, EXOSC10, EBNA1BP2, EIF3D, UBE2D3, NAPA, HYOU1, SETD1A, UPF2, 729574, GTF2E1, WDR1, MSTO1, DSN1, DDX42, GPN3, VPS51, BORA, WDR25,
SARS2, UBE2L3, DDX1, PARS2, MED22, IK, EXOC4, FAM86B1, PTCD3, PES1, PPP4C, TOMM22, TRAPPC8, CDK2, MYBL2, DCTN5, GFM1, GSPT1, MRPL27, EMC1, PGD, ACTB, EIF3G, RABL2A, ESS2,
MRPL38, CIAO2B, MICOS10, UBE2I, DPH6, RPL19, SLU7, EXOSC7, CHMP2A, SNRNP27, GEMIN7, OIP5, UBA3, DDX21, RPL7A, CSE1L, UBE2M, SMC3, RMP64, EIF2B1, PSMC6, ZC3H13, TBCC, PRPF6, PNKP,
CDC5L, CHD4, ARCN1, GEMIN4, KRT8, DHPS, PDCD7, RNPS1, AHCY, VHL, CLPB, TAF5, SAP18, DNAJC11, CPSF1, IFITM3, RBM14, TTC27, GBF1, RSL1D1, RMI1, LARS1, LTB4R2, GARS1, CNOT1,
UROD, SPRTN, PTK2, EFTUD2, TONSL, TBC1D3B, SCD, ZFP69B, RPP30, NRBP1, BLTP2, NDUFAF3, CHMP7, AAMP, SCFD1, CARS1, INTS7, TBCE, GET3, WDR46, PRPF38A, EXOSC2, SPC25, FERMT2, CHMP4B,
RPS15, COQ2, HNRNPR, PPP2CA, TRAIP, RPL14, HARS1, ZNG1B, SRSF1, TOMM40, SURF6, SF3B2, CDCA5, MED6, ZMAT5, WDR12, NUDC, CYC1, UTP11, NUP155, HNRNPU, NCAPH, MAD2L1, FDXR, FSAF1,
MRPL49, SPDYE2, NDC1, NXF1, PPP1R11, BRIX1, CCNL1, DOHH, LCE1C, WARS1, SMG5, TOR2A, MRPS9, HAUS8, AFG2A, CHCHD4, PFDN1, MBTPS1, ZNF207, USP5, COG8, TIMM13, LENG8, ATP6V1E1, PABPN1,
POLR3E, SIGLEC14, COG2, TOPBP1, XPO5, PPIA, GOSR2, ZNG1C, CHTF8, NUTF2, MRPS12, SKIC8, ATF4, POLR3B, FBXO5, IMPDH2, PDAP1, BARD1, SEC61G, VMA12, ANAPC1, NCAPD2, STX18, MRPL14, ATP5F1E,
SDHAF1, TTC4, RPS7, MMS19, GAPDH, PSMC3, POLR3C, GADD45GIP1, EIF3H, STON1-GTF2A1L, ISY1, WDR7, ZDHHC22, U2SURP, DPPA5, COQ7, ANAPC4, POLR2G, NOLC1, ARMC7, RRS1, HIRA, YEATS4, NAF1, DMAP1,
SRRT, CDAN1, HSP90B1, IARS1, RFC5, CUL1, DAP3, RCOR1, RTCB, MCM4, DNAJA3, HEMK2, RPL18A, SERBP1, TRAPPC5, TUBD1, MCM3AP, AQR, ZNF253, MVD, SDHC, NUP62, RPP14, PTCD1, NPIPA1,
MRPL44, RICTOR, SRRM1, NDUFA5, FARS2, NUCLEOLIN, TSEN2, PSMC1, UFD1, EIF5A, SHQ1, RPIA, EWSR1, RUMY2, H2AX, EEF1B2, PAF1, SNRPD3, RBM19, PPP1R12A, RCL1, MRPL2, ALDOA, ST20-MTHFS, SPCS3,
COQ4, POP7, RPL17, ANKRD20A2P, IPO7, MFAP1, EMC7, URM1, NAT10, KIF18A, RPS19BP1, CHMP3, FRG2, METTL3, HAUS4, NOTCH2NLA, COX6C, GLMN, POLA2, PRR13, AQP7, REV3L, NDUFA6, COX15, COX5A,
ACTR6, BANF1, RNF168, CENPT, MPHOSPH10, SMARCB1, BRCA2, PLK4, FAM133B, MED18, PFDN5, IARS2, TAF1B, ISCA2, TGS1, THOC1, RPL6, RPS23, TBCD, TARS2, CDC40, DCLRE1B, KRAS, CFDP1, MRPS24,
RPN2, PRKRIP1, MRPL48, KRTAP5-7, TUBGCP4, NUP88, NOM1, ERCC2, TUBA1C, LSM11, RPAP3, TMA16, SRPRA, AHCTF1, TFAM, INTS1, TCERG1, ATP5F1C, PNPT1, OTOP1, EEF1A1, DOLPP1, RPL28, CTR9, LAMTOR3,
PFN1, MRPL50, OR11H1, RPS28, ACTR10, UTP18, CCP110, TIMM22, EIF6, MRPL1, GLE1, TM6SF2, MRPL46, NSL1, SRP68, INTS10, EFL1, CCT6A, SRP19, ATL2, GINS3, INS, TMSB10, FARSA, DDX24,
WDR4, NUDCD3, PPP1CB, RINT1, BAP1, RNF40, NDUFB8, EIF2B5, RBM17, CEP85, PKMYT1, NSD1, RNASEH2A, TUBA1B, ANAPC13, NUP98, LIMS1, HSPA14, ORC3, MTPAP, TEKT2, NCAPG2, ATP6V1H, YPEL5, RPL26L1,
SIN3A, MED28, PYM1, ALG1, CCNB1, NDUFS1, DDX59, MED1, NDUFAB1, ATP6V1C1, MRPS6, AP2S1, SEC61B, ARMC6, DNM1L, ATP5MF, METTL14, MRPL12, KRTAP10-9, TIMM44, RFT1, EIF4G1, NEMF, AARS2, CCDC59,
GCN1, FOXD4L6, ACACA, RPA2, MGAT1, UBAP1, CEP43, SLC1A5, GTF3C5, NPM1, MRPL35, C1QTNF4, NFYB, VPS16, MRPS30, ORC1, PSMG2, UBE2S, UXS1, MRPL32, MRPL19, RBBP8, CACTIN, SPTLC1, TELO2,
EXOC7, MAGOH, ZNF492, EPC2, NPIPB5, AATF, CRIPTO, NOP14, MTRNR2L8, CCDC174, ADSL, TBCA, ABHD11, DR1, RAC1, SYMPK, BUB1, CDK4, MED19, MZT1, H3C13, ARIH1, HMGA1, GPX4, GRB2,
ZSWIM5, PPIH, DNAJC9, TFRC, TRNAU1AP, GTF2H3, TPI1, RPL7L1, COA5, SKP2, ARGLU1, H2AC20, DNAJC8, CSTF3, RIOK2, UTP23, MRM2, FXN, DHX16, SNRNP40, INCENP, CLK2, NCAPH2, COX5B, PRAMEF6,
CFAP298, LAMTOR4, TSG101, KRABD5, CTU2, YTHDC1, TKT, EPRS1, ZC3H8, SNRNP48, VMP1, SACM1L, URI1, PSMB7, MEPCE, ADAT2, SLC25A26, MRPL54, NUP214, ATP13A2, COA6, ZMYND8, POLG2, MRGBP, DPPA2,
SART3, METTL17, TPR, RHOF, KIF14, ERAL1, SRCAP, CAMLG, PRRC2A, TRPM7, NPM3, PRKRA, MFN2, GOLGA8K, BRF1, C19orf53, GTF2H1, KAT5, DACT3, TUBGCP5, CDK11A, ZNF816-ZNF321P, CPSF3, UQCC2, CCT5,
CWF19L2, KRT10, ORC4, AGAP5, NDE1, LRPPRC, UTP3, RARS1, CCT8, TRIM49C, ARPC3, OST4, ALG14, TMEM97, UBA5, CTDP1, SMG7, BDP1, PTGER3, MRPL24, SPICE1, NDUFAF8, TBL3, DMKN, HLA-C,
RNF20, DCTN2, THOC7, IFITM2, GMPPB, NFKBIE, STX5, RNF4, DCTN3, UQCC1, OSTC, YEATS2, ATP6V0B, PRR22, RPAP2, RANGAP1, MRPS22, GTPBP10, XRCC2, WDHD1, SPDL1, TRMT10C, CDH5, PRIM1, INO80,
PALB2, NPLOC4, ARF4, PCID2, TUBA1A, IPO9, USP35, CCDC6, SDHB, TMEM230, FAM25G, PWP1, AP2M1, DICER1, UFL1, LINC03124, MRPL13, ATP6V1D, TP53RK, PHAX, TGIF2-RAB5IF, CRYBA1, ACOXL, RBM42, E4F1,
TEDC1, TUBGCP6, TEDC2, DDX39B, PHF12, DDX52, SNU13, CYCS, URB2, MRPL18, MYO18A, MRPL22, GMNN, ZWINT, KLHL40, USP7, XTBD1, HMGB1, TWNK, COA7, CYP4F2, NMT1, DHX38, RPL41, VPS28,
TWF1, TSSK4, MRPS5, AP4S1, KLF7, PSMD12, MRM3, COG4, CYTH4, KLC2, DHX9, ATR, SPRING1, SLC35E2A, TFB2M, TANK, FNBP4, DPH1, RGP1, OPA1, DIMT1, TUBE1, CRLS1, PIK3CA, ZNRD2,
ZNF676, YAE1, TTK, POLR3D, DDOST, TAF2, ZNF593, STRAP, ZNF469, NSA2, ZBTB35, UFM1, BCAS2, KMT5A, EXOC1, CFAP97D1, MIPEP, RPL23A, MED7, DNLZ, PC, NOC2L, ELAC2, MRPS7, PDCD6IP,
TRMT1, TOMM70, UQCRB, SYNGR2, SNF8, NUP54, TAF7, TRA2B, JAZF1, GTF3C4, NDUFS3, RIMKLB, YWHAG, SINHCAF, RIF1, MRE11, ALG8, KANSL2, TEN1, SASS6, NUDT4, YY1, UQCRC2, TNNT2, TMA7,
RTN3, USP37, CS, ACO2, DOLK, PPA2, THAP11, HOXD4, EAF1, ZNF559, TEX10, COX10, MRPS18B, FOXD3, MRPL41, GABPB2, PDPK1, IBA57, CNOT9, ELOA3BP, SSBP3, RPL30, PGAM1, GFM2, HMGCS1,
ISG20L2, ACTR8, NRF1, RRP1, TERF2, CHORDC1, EIF2B4, PF4, SNIP1, BRD4, PLGLB2, VPS35, ACD, CLSPN, SMNDC1, BCAR1, BET1, CPSF6, ADAT3, WARS2, TAMALIN, SOX9, ADNP, CCNK, CD5,
GATC, NOL7, PMVK, DBF4, MTG2, PEDS1-UBE2V1, KRTAP4-2, ELOVL3, ATIC, OR10T2, MED31, RPLP1, GPAT2, LPCAT3, BCAN, NOL12, NAA35, CARS2, LSM6, MCM6, PMM2, MRPS16, MTERF4, WDR24, CORO6,
CEP131, CYB561D2, CMPK1, NUP107, POC1A, RNF14, RPL15, CENPH, SLC25A28, TVP23C, USE1, SOX10, HNRNPUL2, OR2T33, MRPL36, POLR2H, ANKRD35, EMP2, FAHD2A, RNF8, NFE2L2, AKR7A3, STIMATE-MUSTN1, METAP1, PARD3,
H2BC13, AASDHPPT, NPAT, ZCRB1, SKP1, NDUFB3, USP8, EIF4B, RPL22L1, RPL29, NHEJ1, MRPS2, RAD51, BBS9, RRAD, ATP5PB
